# Older Subject Bed Rest GSE126865 1

Organism: Homo sapiens
Source: Enrichr library RNAseq Automatic GEO Signatures Human
Set type: genes differentially expressed between conditions of a GEO RNA-seq study

Up-regulated or higher (250):
ABCC4, ABL2, ABLIM3, AC016739.2, AC019097.7, AC074141.1, AC096949.1, ACER2, ACVR1, AGK, AGPAT5, AHCYL2, AKAP11, AKIP1, AKIRIN2, AKR1A1, ALDH2, ALDOC, ALKBH2, ANKRA2, ANKRD37, ANKS1B, ANOS1, AP2B1, APOD,
ARHGAP17, ARPIN-AP3S2, ARPP19, ARRDC1, ARRDC2, ATL2, AVPI1, BACH2, BHLHE40, BIRC3, BNIP3L, BPNT2, BRPF3, CALCOCO2, CALM1, CAMLG, CAPRIN2, CCDC106, CCNB3, CCNG2, CD74, CD82, CDK14, CDK19, CDKAL1,
CELF2, CERT1, CHRNA1, CHRNB1, CHRND, CHRNG, CIRBP, CLOCK, CNPY3, COPG2, CROCCP3, CRTC1, DCAF16, DDIT4, DDX20, DHRS3, DHRS7, DUSP4, DYNC1H1, EFR3A, EGF, EIF3B, EIF3G, EIF4A2, EIF4B,
EIF4BP5, EIF4BP7, ENOX1, EOLA2, EPB41L3, FAM156B, FAM76A, FBXO30, FBXO32, GADD45G, GALNT15, GDPD5, GLOD4, GPD2, GTF2H5, H2AC6, H2BC4, HJV, HLA-DPA1, HMGXB4, HSP90B2P, HSPD1P11, ICAM2, IL1RAPL1, IMPDH2,
JCAD, KCNN3, KCNQ5, KLF6, KLHL27, KLHL30, KRT17P4, LAMP2, LETMD1, LPGAT1, LRRC32, LYG1, MAPRE2, MAPRE3, MCM6, MDM2, MED25, MEGF10, MICAL2, MS4A4E, MSTN, MTSS2, MYF6, MYH1, NANOS1,
NAP1L1P1, NBPF25P, NDST3, NIBAN1, NKAIN1, NLE1, NONOP2, NPEPL1, NPIPA5, NSF, NUAK1, NUCB2, NUFIP1, OIP5, OSBPL1A, OSER1, OTUD6A, P2RY8, PAK1, PALS2, PBLD, PBX3, PFKM, PFKP, PHF20,
PI4K2A, PIGP, PIK3IP1, PKD1P1, PKP1, PLCE1, PLEKHA2, PNRC1, PPEF2, PPM1L, PRKAG3, PRKCE, PRKCH, PRKCSH, PRNP, PRPS1, PRRT3, PSMB1, PTGDS, RALGAPA1P1, RAPH1, RBM8A, RFX5, RGS10, RNF19B,
RP1-179P9.3, RP11-343C2.11, RP11-489M13.1, RP11-611O2.3, RP11-73M18.2, RTN1, RUNX3, SAMD8, SAYSD1, SCAMP2, SCNN1A, SDAD1, SDK1, SEC22B, SESN3, SGF29, SGSH, SH3GL1P3, SH3GLB2, SH3RF2, SIGIRR, SIK1, SIPA1L1, SIRPA, SLC15A4,
SLC17A5, SLC24A3, SLC47A2, SMAP1, SMG1P3, SNRNP48, SP110, SPRY3, SPRYD7, SSH2, SSH3, STRIP2, TADA2B, TAP1, TBC1D17, TCEAL1, TFB1M, THG1L, THRSP, TMC8, TMEM170B, TMEM18, TMEM185B, TMEM266, TMEM64,
TMT1A, TNFRSF21, TNKS, TOX4, TRABD2B, TRIM32, TSPYL2, TTC28, TTC39B, TUBGCP3, TXNRD3, UBE2E2, UBE2E3, UBOX5, VGLL4, VMA21, WDR70, YIF1A, ZBTB24, ZC3H4, ZNF135, ZNF148, ZNF277, ZNF462, ZNF749

Down-regulated or lower (250):
TFRC, GCNA, SYNGR1, TRPV1, MXRA5, RSPO3, NHERF2, CA14, CALCRL, PLXDC1, WNT11, CH507-9B2.3, KLF12, SLC35D2, RPS6KA2, CKMT2, IL17D, IQCK, DNAJA4, FGFR4, GPR137, KCTD9P4, TCF15, TUSC3, SERPINH1,
PHACTR1, ZDHHC6, EMC10, CKB, FABP5P7, ACTN2, WDR62, NOL3, KLHL3, GOT1, IFRD1, SLC38A3, SCN3A, MGC2752, NIPAL1, ST3GAL1, PPARA, HIVEP3, GTF2H4, SLC36A2, PPM1B, TST, TCAP, ADAMTS9, LRRC69,
KCTD15, COX19, MKRN2OS, CKAP2L, THBD, NDUFS5, NDUFB3, MROH7, SLC16A7, PDLIM5, NMRK2, SMAD3, MRPL41, FSCN1, SLCO5A1, FAXDC2, FKBP5, SLC2A12, MSR1, RP11-426L16.10, DNAJB5, COX7A2, TMEM38A, IGDCC4, RASD1,
HK2, HMGCS2, SLC38A2, IER3, COLQ, KITLG, APOM, GCSHP5, PLN, MYOT, SLC40A1, SLC29A2, FGF23, GNG5, AXL, CCDC144CP, SMPX, TECRL, UQCRB, NDUFA1, COPS9, MDH1, CMC2, FNDC1, ACSS1,
ATP5MC1, KLKB1, HMGN5, SCN2B, FAM217B, MRPL35, ARHGEF6, METTL21EP, RP11-613M10.8, LPAR4, HSPE1, WBP4, SLC25A4, CIAO2A, MRPL13, H4C3, PPP1R3D, GPT2, RET, MICOS10, TP53INP2, KGD4, HSPB6, GCSHP3, XPO4,
AC006116.27, ABLIM1, ACADS, LPL, ZNF701, AC131097.4, HOXA6, ENDOG, GFOD1, HES1, PLGLB2, SPRY4, GBA2, SMCO1, CSRP3, LRP1B, SLC2A4, MASP1, TIMM8A, PPIF, ADHFE1, PPP1R16A, TRBV24-1, MFAP5, RPL17-C18orf32,
DNAJB1, CADM1, KCNAB3, PPARGC1A, MKI67, NR4A2, BDH1, FAM180B, MYOM2, MSX2, ITGB1BP2, TMEM150C, COX6B1, SHOX, NIPSNAP3B, BORCS7-ASMT, ITGAM, SIRT5, MYL12A, TMEM47, FZD5, OPLAH, HSPA12B, DNAJC19P9, SPOUT1,
VLDLR, PLXNA4, PALM2AKAP2, GRAMD2B, C1QTNF2, FABP3, CH507-9B2.9, MORF4L1P1, GMFB, CCDC141, GPT, SPDYE10, GALE, IAH1, LBP, CASQ2, SBK1, PANK1, IKBKB, BICD1, DBNDD2, SEMA6C, TGM2, MGST3, ATP5PF,
AKAP1, IKZF2, PDIA3P1, COQ10A, RGS9BP, SC5D, BOLA3, CCDC17, CYP39A1, PTGES3L-AARSD1, AC127070.1, RP11-458D21.5, TMEM120A, WDR13, SLC1A3, ZNF302, AP003419.11, OXCT1, HILPDA, WNT3, EFR3B, UQCR10, PNPLA2, TMEM38B, IDI1,
MIMS1, TMEM60, ATP5MJ, AGAP2, LGR5, PRSS42P, PAQR9, ZNF69, MRPL12, LIN52, COX6C, SEMA4B, PDK2, CHRDL2, LGALS4, METAP1D, CPT1B, RASGRP2, GASK1B, NRF1, PDHA1, TYRP1, UQCRH, ACOT11, PGM2

Study: GSE126865
